Gene list: Dabrafenib_NCI-H596
Species: Homo sapiens
Database: Harmonizome dataset Tahoe Therapeutics Tahoe 100M Perturbation Atlas
Description: Dabrafenib perturbation in NCI-H596 cell line (Tahoe Therapeutics)
Set type: drug perturbation
Association: gene-drug perturbation associations by differential expression of gene following drug perturbation
Measurement: gene expression by RNA-seq

Increased expression (96):
STC1, FN1, HSP90AB1, SMURF1, RABGEF1, STK39, TM4SF1, SLC41A2, LSAMP, CSNK1A1, ITGA2, TRIO, HNRNPU, PLOD2, VIM, KLF6, ITPRID2, KCNK1, UBR3, MYO10, PKM, EXT1, PTPRG, COL6A3, PFKFB4,
APP, AKAP12, MED13, HMGA2, MYO5B, ANKRD11, SMAD3, EEF2, INHBA, PSD3, SOD2, AFF4, MMP1, AK1, LAMB3, HSP90B1, ERBIN, PABPC1, LDHA, HSP90AA1, FOXP1, MBNL1, RPS16, BAIAP2L1, NFAT5,
FNDC3B, MMAB, ENO1, MAP4, NCOR2, FAT1, NAP1L1, MORF4L2, MMP12, NUCKS1, CD44, KMT2C, S100A10, MAML3, SLC38A1, SMYD3, EIF1, ANO6, TJP1, PTK2, S100A6, JARID2, EFNA5, STAT3, PRKCA,
GLIS3, ARHGAP12, RACK1, KCNMA1, FAM13A, TBC1D22A, MACF1, ANKRD28, KDM4C, RPS8, COL5A2, BMERB1, SPTBN1, HIVEP2, RPS12, JMJD1C, PGK1, RIGI, SLC2A3, ITGB1, ZNF292

Decreased expression (100):
- GAPDH (glyceraldehyde-3-phosphate dehydrogenase)
- ZBTB20 (zinc finger and BTB domain containing 20)
- IMMP2L (inner mitochondrial membrane peptidase subunit 2)
- TPT1 (tumor protein, translationally-controlled 1)
- PARD3 (par-3 family cell polarity regulator)
- RNF213 (ring finger protein 213)
- LAMC2 (laminin subunit gamma 2)
- TMSB10 (thymosin beta 10)
- EIF3A (eukaryotic translation initiation factor 3 subunit A)
- EGR1 (early growth response 1)
- RAD51B (RAD51 paralog B)
- ERC2 (ELKS/RAB6-interacting/CAST family member 2)
- SLC38A2 (solute carrier family 38 member 2)
- RPL15 (ribosomal protein L15)
- TM9SF3 (transmembrane 9 superfamily member 3)
- APBB2 (amyloid beta precursor protein binding family B member 2)
- DNAJC5 (DnaJ heat shock protein family (Hsp40) member C5)
- GBE1 (1,4-alpha-glucan branching enzyme 1)
- FRMD5 (FERM domain containing 5)
- EGFR (epidermal growth factor receptor)
- ERO1A (endoplasmic reticulum oxidoreductase 1 alpha)
- FHIT (fragile histidine triad diadenosine triphosphatase)
- PTMA (prothymosin alpha)
- ANXA2 (annexin A2)
- CDH13 (cadherin 13)
- ATXN1 (ataxin 1)
- VCL (vinculin)
- PLCB1 (phospholipase C beta 1)
- GFPT1 (glutamine--fructose-6-phosphate transaminase 1)
- HNRNPC (heterogeneous nuclear ribonucleoprotein C)
- YAP1 (Yes1 associated transcriptional regulator)
- ARID1B (AT-rich interaction domain 1B)
- LRRFIP1 (LRR binding FLII interacting protein 1)
- RPS13 (ribosomal protein S13)
- CAMKMT (calmodulin-lysine N-methyltransferase)
- TAS2R14 (taste 2 receptor member 14)
- LAMA4 (laminin subunit alpha 4)
- TOP1 (DNA topoisomerase I)
- RPL23 (ribosomal protein L23)
- LMO7 (LIM domain 7)
- FLNB (filamin B)
- SEMA3A (semaphorin 3A)
- RPL31 (ribosomal protein L31)
- DSCAM (DS cell adhesion molecule)
- CDK13 (cyclin dependent kinase 13)
- DOCK5 (dedicator of cytokinesis 5)
- DCBLD2 (discoidin, CUB and LCCL domain containing 2)
- CHD9 (chromodomain helicase DNA binding protein 9)
- NAMPT (nicotinamide phosphoribosyltransferase)
- PTPRM (protein tyrosine phosphatase receptor type M)
- RPL12 (ribosomal protein L12)
- NDRG1 (N-myc downstream regulated 1)
- RPL37 (ribosomal protein L37)
- CANX (calnexin)
- SBF2 (SET binding factor 2)
- PDE10A (phosphodiesterase 10A)
- IARS1 (isoleucyl-tRNA synthetase 1)
- PDLIM5 (PDZ and LIM domain 5)
- BTAF1 (B-TFIID TATA-box binding protein associated factor 1)
- SLTM (SAFB like transcription modulator)
- P4HA1 (prolyl 4-hydroxylase subunit alpha 1)
- EPS8 (EGFR pathway substrate 8, signaling adaptor)
- NABP1 (nucleic acid binding protein 1)
- ITPR2 (inositol 1,4,5-trisphosphate receptor type 2)
- SND1 (staphylococcal nuclease and tudor domain containing 1)
- MYO1E (myosin IE)
- NPAS2 (neuronal PAS domain protein 2)
- ZSWIM6 (zinc finger SWIM-type containing 6)
- PTPN12 (protein tyrosine phosphatase non-receptor type 12)
- ARID2 (AT-rich interaction domain 2)
- BIRC6 (baculoviral IAP repeat containing 6)
- PRELID2 (PRELI domain containing 2)
- OSBPL8 (oxysterol binding protein like 8)
- CNKSR3 (CNKSR family member 3)
- GPC6 (glypican 6)
- RUNX1 (RUNX family transcription factor 1)
- TTC3 (tetratricopeptide repeat domain 3)
- RBPJ (recombination signal binding protein for immunoglobulin kappa J region)
- DLG1 (discs large MAGUK scaffold protein 1)
- ASPH (aspartate beta-hydroxylase)
- PCBP2 (poly(rC) binding protein 2)
- PHLDA1 (pleckstrin homology like domain family A member 1)
- CD55 (CD55 molecule (Cromer blood group))
- GPRC5A (G protein-coupled receptor class C group 5 member A)
- FTL (ferritin light chain)
- CALU (calumenin)
- MYOF (myoferlin)
- GOLGA4 (golgin A4)
- MBD5 (methyl-CpG binding domain protein 5)
- STK24 (serine/threonine kinase 24)
- HERC4 (HECT and RLD domain containing E3 ubiquitin protein ligase 4)
- NRG1 (neuregulin 1)
- AGAP1 (ArfGAP with GTPase domain, ankyrin repeat and PH domain 1)
- SERPINE1 (serpin family E member 1)
- TPM4 (tropomyosin 4)
- PITPNC1 (phosphatidylinositol transfer protein cytoplasmic 1)
- ACTG1 (actin gamma 1)
- ELL2 (elongation factor for RNA polymerase II 2)
- PDE4D (phosphodiesterase 4D)
- ARHGAP26 (Rho GTPase activating protein 26)
